# guanadrel-7396

Organism: Homo sapiens
Source: Harmonizome dataset CMAP Signatures of Differentially Expressed Genes for Small Molecules
Set type: small molecule perturbation
Association: gene-small molecule associations by differential expression of gene following small molecule perturbation
Measurement: gene expression by microarray

Increased expression (98):
- ABI2 (abl interactor 2)
- ADTRP (androgen dependent TFPI regulating protein)
- ALOXE3 (arachidonate epidermal lipoxygenase 3)
- ATP2C2 (ATPase secretory pathway Ca2+ transporting 2)
- BBC3 (BCL2 binding component 3)
- CACNB3 (calcium voltage-gated channel auxiliary subunit beta 3)
- CASP1 (caspase 1)
- CASP2 (caspase 2)
- CASP8 (caspase 8)
- CCDC85C (coiled-coil domain containing 85C)
- CDHR2 (cadherin related family member 2)
- CHRNA3 (cholinergic receptor nicotinic alpha 3 subunit)
- COX6A2 (cytochrome c oxidase subunit 6A2)
- CRMP1 (collapsin response mediator protein 1)
- CTDSP2 (CTD small phosphatase 2)
- CTNND2 (catenin delta 2)
- DAGLA (diacylglycerol lipase alpha)
- DCAF15 (DDB1 and CUL4 associated factor 15)
- DHRS12 (dehydrogenase/reductase 12)
- DIMT1 (DIM1 rRNA methyltransferase and ribosome maturation factor)
- DNASE1L3 (deoxyribonuclease 1L3)
- DRC4 (dynein regulatory complex subunit 4)
- ELL (elongation factor for RNA polymerase II)
- EMID1 (EMI domain containing 1)
- ENTPD1 (ectonucleoside triphosphate diphosphohydrolase 1)
- EPM2A (EPM2A glucan phosphatase, laforin)
- EXOG (exo/endonuclease G)
- F2RL3 (F2R like thrombin or trypsin receptor 3)
- FAABTP (fatty acid amide binding transmembrane protein)
- FAM110D (family with sequence similarity 110 member D)
- FAM3A (FAM3 metabolism regulating signaling molecule A)
- FBXL18 (F-box and leucine rich repeat protein 18)
- FGF22 (fibroblast growth factor 22)
- GAD2 (glutamate decarboxylase 2)
- GGA2 (golgi associated, gamma adaptin ear containing, ARF binding protein 2)
- GLRX3 (glutaredoxin 3)
- GPD2 (glycerol-3-phosphate dehydrogenase 2)
- GPR137 (G protein-coupled receptor 137)
- GRK4 (G protein-coupled receptor kinase 4)
- GRTP1 (growth hormone regulated TBC protein 1)
- HOXA4 (homeobox A4)
- HOXD13 (homeobox D13)
- KALRN (kalirin RhoGEF kinase)
- KLF4 (KLF transcription factor 4)
- KLK13 (kallikrein related peptidase 13)
- LIMK2 (LIM domain kinase 2)
- LMCD1 (LIM and cysteine rich domains 1)
- MED16 (mediator complex subunit 16)
- MGAT3 (beta-1,4-mannosyl-glycoprotein 4-beta-N-acetylglucosaminyltransferase)
- MR1 (major histocompatibility complex, class I-related)
- MRPS12 (mitochondrial ribosomal protein S12)
- MS4A1 (membrane spanning 4-domains A1)
- MTA2 (metastasis associated 1 family member 2)
- N4BP1 (NEDD4 binding protein 1)
- NCOR2 (nuclear receptor corepressor 2)
- NEK11 (NIMA related kinase 11)
- NEK3 (NIMA related kinase 3)
- NF2 (NF2, moesin-ezrin-radixin like (MERLIN) tumor suppressor)
- NR2F6 (nuclear receptor subfamily 2 group F member 6)
- NR4A1 (nuclear receptor subfamily 4 group A member 1)
- PARP11 (poly(ADP-ribose) polymerase family member 11)
- PATZ1 (POZ/BTB and AT hook containing zinc finger 1)
- PDZK1 (PDZ domain containing 1)
- PLK4 (polo like kinase 4)
- PLXNB3 (plexin B3)
- RIPOR1 (RHO family interacting cell polarization regulator 1)
- RIPOR2 (RHO family interacting cell polarization regulator 2)
- RPL7 (ribosomal protein L7)
- RUNX3 (RUNX family transcription factor 3)
- SAFB2 (scaffold attachment factor B2)
- SARS2 (seryl-tRNA synthetase 2, mitochondrial)
- SCD5 (stearoyl-CoA desaturase 5)
- SCGB2A2 (secretoglobin family 2A member 2)
- SEL1L (SEL1L adaptor subunit of SYVN1 ubiquitin ligase)
- SETDB1 (SET domain bifurcated histone lysine methyltransferase 1)
- SKIL (SKI like proto-oncogene)
- SLAMF7 (SLAM family member 7)
- SLC20A2 (solute carrier family 20 member 2)
- SLC2A9 (solute carrier family 2 member 9)
- SOX4 (SRY-box transcription factor 4)
- SRSF5 (serine and arginine rich splicing factor 5)
- SUPT20H (SPT20 homolog, SAGA complex component)
- SWAP70 (switching B cell complex subunit SWAP70)
- SYN2 (synapsin II)
- TANC2 (tetratricopeptide repeat, ankyrin repeat and coiled-coil containing 2)
- TAOK1 (TAO kinase 1)
- TBCD (tubulin folding cofactor D)
- TCTN2 (tectonic family member 2)
- THRA (thyroid hormone receptor alpha)
- TLE4 (TLE family member 4, transcriptional corepressor)
- UBE3B (ubiquitin protein ligase E3B)
- VCL (vinculin)
- WDR25 (WD repeat domain 25)
- ZNF407 (zinc finger protein 407)
- ZNF428 (zinc finger protein 428)
- ZNF516 (zinc finger protein 516)
- ZNF549 (zinc finger protein 549)
- ZNF778 (zinc finger protein 778)

Decreased expression (99):
ABTB2, ANKRD36, APOL6, ARID3B, ASB8, ATP11B, ATXN2, B4GALNT1, BRWD1, BTBD8, CCDC106, CCDC69, CCZ1B, CDK3, CDK6, CHRNB1, CYB5R4, CYBC1, DNAJC28, DNMBP, DUSP8, DYNC1I1, DZANK1, ELP3, EN2,
F3, FAAP24, GALK1, GAREM1, GDAP1, GFOD2, GTF2I, GTF3C5, H2BC17, H3C1, H3C8, HSD17B7, IFNAR1, IGFBP2, INF2, ISL1, ITPKC, KATNIP, KBTBD4, KRT15, KRT34, KYAT1, LINS1, LRRC61, LSM14B,
MAP3K12, MTERF4, MTMR11, MUM1, MYL12A, MYO1D, NDE1, NOTCH1, NPDC1, OPA3, OR7E47P, OTUD3, OVGP1, PIBF1, PLAC8, PPL, RAB8B, RIGI, RIN1, SCUBE3, SERPINB2, SERTAD3, SETD6, SLC27A3, SLC29A2,
SLC36A1, SLITRK5, SMARCD3, TBC1D19, TESK1, TGFBI, TIMM50, TLR2, TMEM131L, TMEM212, TMEM38B, TMEM8B, TRAPPC14, TRAPPC2, USB1, USP5, VPS35L, WDR47, XYLT2, ZBTB39, ZDHHC11, ZNF226, ZNF254, ZNF280D
